CPC006 NCIH596 6H-bjm-ctd2-9-10.0
Homo sapiens, Enrichr library LINCS L1000 Chem Pert

Set type: genes differentially expressed after treatment with a drug or compound
Resource: https://clue.io/

Up-regulated or higher (162):
AAGAB ACSBG1 ADAMTS8 ADCY2 ADCY9 ADCYAP1 AK2 AKR1B1 AMDHD2 AP2S1 APOBEC3G APOE ARHGAP19 ARHGAP28 ARHGAP33 ARHGAP35 ARID5B ARL4A ARL6IP1 ASB4 ASRGL1 ATP11A ATP2A3 ATP2B1 ATP2B3
ATP6V0E1 ATXN10 BAP1 BCLAF1 BRD3OS BTBD3 C5 CACNB2 CACNG4 CACNG5 CALU CARMIL1 CCKBR CCL18 CCL25 CCR9 CD4 CD44 CEP76 CLCNKB CLDN7 CMAS COCH COPS8 CTBP2
CTRB2 DDB2 DDIT4 DDX28 DGCR6L DNMT1 DPYSL4 DTNA ELAVL2 EN1 ENC1 EPS8 FAM149B1 FAM234B FASTKD1 FBXL12 FOXC2 FZD3 GABRB3 GDF10 GPR22 GRM4 GYS1 GZMA H2BC8
HAVCR1 HDAC6 HEMK1 HNF4G HOMER2 HTR2C HTR3A HUNK HUS1 HYMAI IGFBP1 IL6ST INTS9 ITGB1 ITGB3 ITM2B ITPR1 JPT2 KAT7 KCNF1 KDM4A KHDRBS3 KIF17 KIF18B KLK13
KNG1 KPNB1 KRIT1 LAP3 LIMCH1 LMO4 LRPAP1 LSM14A MAP2K2 MARS1 MAU2 MEIS3P1 MNAT1 MTCL1 MTMR7 MVB12B NBR1 NCAPD2 NCR3 NOX4 NPBWR2 NPC1 NPM1 NR1H2 NR2F6
NR3C1 NRG1 P4HTM PCMT1 PHKB PIGF PMP22 PMPCA PNLIPRP2 POLR2I PPP1CA PPP1R14B PPP2R5D PRDM16 PRY PTPRF PWP1 RARB RB1 SH3BP5 ST3GAL6 STXBP1 SULT1E1 TAF4 TAPBPL
TBC1D1 TBC1D9B TCERG1 TCP10L3 TM4SF1 UBE2C UBQLN2 UBR7 UTP14A WASHC3 XK ZNF365

Down-regulated or lower (85):
- ZNF862 (zinc finger protein 862)
- NCK2 (NCK adaptor protein 2)
- UFM1 (ubiquitin fold modifier 1)
- ZNHIT3 (zinc finger HIT-type containing 3)
- ATG2B (autophagy related 2B)
- ZZEF1 (zinc finger ZZ-type and EF-hand domain containing 1)
- GNG11 (G protein subunit gamma 11)
- DNTTIP2 (deoxynucleotidyltransferase terminal interacting protein 2)
- NGRN (neugrin, neurite outgrowth associated)
- DCK (deoxycytidine kinase)
- CCDC33 (coiled-coil domain containing 33)
- B3GALT1 (beta-1,3-galactosyltransferase 1)
- HLA-DRA (major histocompatibility complex, class II, DR alpha)
- EPS8L2 (EPS8 signaling adaptor L2)
- CYP2A7 (cytochrome P450 family 2 subfamily A member 7)
- DAXX (death domain associated protein)
- MSH6 (mutS homolog 6)
- CNTLN (centlein)
- RPL39L (ribosomal protein L39 like)
- ABCF3 (ATP binding cassette subfamily F member 3)
- DCP1A (decapping mRNA 1A)
- HSPH1 (heat shock protein family H (Hsp110) member 1)
- DOCK6 (dedicator of cytokinesis 6)
- CCL5 (C-C motif chemokine ligand 5)
- BABAM2 (BRISC and BRCA1 A complex member 2)
- APOC4 (apolipoprotein C4)
- YRDC (yrdC N6-threonylcarbamoyltransferase domain containing)
- ZNF787 (zinc finger protein 787)
- STX1A (syntaxin 1A)
- ZYX (zyxin)
- BMP2K (BMP2 inducible kinase)
- BCAN (brevican)
- GGA1 (golgi associated, gamma adaptin ear containing, ARF binding protein 1)
- EIF4B (eukaryotic translation initiation factor 4B)
- RECK (reversion inducing cysteine rich protein with kazal motifs)
- ZNHIT6 (zinc finger HIT-type containing 6)
- CASKIN2 (CASK interacting protein 2)
- AAK1 (AP2 associated kinase 1)
- APOD (apolipoprotein D)
- CIB2 (calcium and integrin binding family member 2)
- B9D2 (B9 domain containing 2)
- CYP1A1 (cytochrome P450 family 1 subfamily A member 1)
- AKR1C1 (aldo-keto reductase family 1 member C1)
- CRISP3 (cysteine rich secretory protein 3)
- DLK2 (delta like non-canonical Notch ligand 2)
- ZNF783 (zinc finger protein 783)
- STAT5B (signal transducer and activator of transcription 5B)
- AP3S2 (adaptor related protein complex 3 subunit sigma 2)
- OXCT1 (3-oxoacid CoA-transferase 1)
- DEGS1 (delta 4-desaturase, sphingolipid 1)
- TMED10 (transmembrane p24 trafficking protein 10)
- ACO2 (aconitase 2)
- RFX5 (regulatory factor X5)
- CRK (CRK proto-oncogene, adaptor protein)
- CASP3 (caspase 3)
- BBS4 (Bardet-Biedl syndrome 4)
- MYL9 (myosin light chain 9)
- ZSCAN12 (zinc finger and SCAN domain containing 12)
- DNAH3 (dynein axonemal heavy chain 3)
- PRDX6 (peroxiredoxin 6)
- CDK16 (cyclin dependent kinase 16)
- ASH1L (ASH1 like histone lysine methyltransferase)
- PTK2B (protein tyrosine kinase 2 beta)
- GCAT (glycine C-acetyltransferase)
- AIMP2 (aminoacyl tRNA synthetase complex interacting multifunctional protein 2)
- CDC14B (cell division cycle 14B)
- MELK (maternal embryonic leucine zipper kinase)
- EEF1D (eukaryotic translation elongation factor 1 delta)
- BRCA2 (BRCA2 DNA repair associated)
- GSTZ1 (glutathione S-transferase zeta 1)
- DHRS2 (dehydrogenase/reductase 2)
- DCPS (decapping enzyme, scavenger)
- ASGR2 (asialoglycoprotein receptor 2)
- RAB27A (RAB27A, member RAS oncogene family)
- IPO13 (importin 13)
- RPAP1 (RNA polymerase II associated protein 1)
- PSMG1 (proteasome assembly chaperone 1)
- ZNF79 (zinc finger protein 79)
- ZNHIT2 (zinc finger HIT-type containing 2)
- KDSR (3-ketodihydrosphingosine reductase)
- ELMO1 (engulfment and cell motility 1)
- ELOC (elongin C)
- ZSCAN16 (zinc finger and SCAN domain containing 16)
- TOP2A (DNA topoisomerase II alpha)
- BCL2 (BCL2 apoptosis regulator)
